# CPD002 PC3 6H-vorinostat-10.0

Organism: Homo sapiens
Source: Enrichr library LINCS L1000 Chem Pert
Set type: genes differentially expressed after treatment with a drug or compound
Resource: https://clue.io/

Up-regulated or higher (101):
- ABCC8 (ATP binding cassette subfamily C member 8)
- ABR (ABR activator of RhoGEF and GTPase)
- ACAN (aggrecan)
- ACOX1 (acyl-CoA oxidase 1)
- ADCK2 (aarF domain containing kinase 2)
- AHCYL1 (adenosylhomocysteinase like 1)
- AK2 (adenylate kinase 2)
- AKR1C2 (aldo-keto reductase family 1 member C2)
- ANKRA2 (ankyrin repeat family A member 2)
- AOAH (acyloxyacyl hydrolase)
- APOE (apolipoprotein E)
- APOOL (apolipoprotein O like)
- ARHGAP28 (Rho GTPase activating protein 28)
- ASB4 (ankyrin repeat and SOCS box containing 4)
- ASIP (agouti signaling protein)
- ASPH (aspartate beta-hydroxylase)
- ATP6V0A1 (ATPase H+ transporting V0 subunit a1)
- BHMT2 (betaine--homocysteine S-methyltransferase 2)
- BIN3-IT1 (BIN3 intronic transcript 1)
- BNC2 (basonuclin zinc finger protein 2)
- C2orf68 (chromosome 2 open reading frame 68)
- CA12 (carbonic anhydrase 12)
- CA14 (carbonic anhydrase 14)
- CA4 (carbonic anhydrase 4)
- CA5BP1 (carbonic anhydrase 5B pseudogene 1)
- CACNA1D (calcium voltage-gated channel subunit alpha1 D)
- CACNB2 (calcium voltage-gated channel auxiliary subunit beta 2)
- CALCRL (calcitonin receptor like receptor)
- CCDC144A (coiled-coil domain containing 144A)
- CCL5 (C-C motif chemokine ligand 5)
- CCNA1 (cyclin A1)
- CCND1 (cyclin D1)
- CCND2 (cyclin D2)
- CD8B (CD8 subunit beta)
- CDKN2A (cyclin dependent kinase inhibitor 2A)
- CEP170 (centrosomal protein 170)
- CEP85 (centrosomal protein 85)
- CHIC2 (cysteine rich hydrophobic domain 2)
- CHMP4A (charged multivesicular body protein 4A)
- CHRDL1 (chordin like 1)
- CMAS (cytidine monophosphate N-acetylneuraminic acid synthetase)
- COL18A1 (collagen type XVIII alpha 1 chain)
- COL1A1 (collagen type I alpha 1 chain)
- COL2A1 (collagen type II alpha 1 chain)
- CORO1A (coronin 1A)
- CREM (cAMP responsive element modulator)
- CRISP1 (cysteine rich secretory protein 1)
- CTNNA1 (catenin alpha 1)
- CYP2A6 (cytochrome P450 family 2 subfamily A member 6)
- DCTN5 (dynactin subunit 5)
- DKK3 (dickkopf Wnt signaling pathway inhibitor 3)
- DNAH3 (dynein axonemal heavy chain 3)
- DPT (dermatopontin)
- DR1 (down-regulator of transcription 1)
- ECPAS (Ecm29 proteasome adaptor and scaffold)
- EHD3 (EH domain containing 3)
- EHMT1 (euchromatic histone lysine methyltransferase 1)
- EXOG (exo/endonuclease G)
- FBXO24 (F-box protein 24)
- FOXC2 (forkhead box C2)
- G3BP1 (G3BP stress granule assembly factor 1)
- GADD45A (growth arrest and DNA damage inducible alpha)
- GNAQ (G protein subunit alpha q)
- GNG5 (G protein subunit gamma 5)
- GRK6 (G protein-coupled receptor kinase 6)
- HCG4B (HLA complex group 4B)
- HDAC6 (histone deacetylase 6)
- HIC2 (HIC ZBTB transcriptional repressor 2)
- HLA-DRA (major histocompatibility complex, class II, DR alpha)
- KAT7 (lysine acetyltransferase 7)
- KHDRBS3 (KH RNA binding domain containing, signal transduction associated 3)
- KIAA0319L (KIAA0319 like)
- KIF15 (kinesin family member 15)
- KIF18A (kinesin family member 18A)
- KIF18B (kinesin family member 18B)
- KIF3B (kinesin family member 3B)
- KIF3C (kinesin family member 3C)
- LAMA3 (laminin subunit alpha 3)
- MELK (maternal embryonic leucine zipper kinase)
- MTERF3 (mitochondrial transcription termination factor 3)
- NEUROG3 (neurogenin 3)
- NOTCH1 (notch receptor 1)
- NPHP4 (nephrocystin 4)
- NR0B1 (nuclear receptor subfamily 0 group B member 1)
- NR3C1 (nuclear receptor subfamily 3 group C member 1)
- NRG1 (neuregulin 1)
- PGM1 (phosphoglucomutase 1)
- PLS1 (plastin 1)
- PROS1 (protein S)
- PRY (PTPN13 like Y-linked)
- PSG7 (pregnancy specific beta-1-glycoprotein 7)
- RIPOR1 (RHO family interacting cell polarization regulator 1)
- TAF7L (TATA-box binding protein associated factor 7 like)
- TCTA (T cell leukemia translocation altered)
- TEX41 (testis expressed 41)
- TMEM97 (transmembrane protein 97)
- VCAM1 (vascular cell adhesion molecule 1)
- WASHC3 (WASH complex subunit 3)
- WASHC4 (WASH complex subunit 4)
- ZNF274 (zinc finger protein 274)
- ZNF451 (zinc finger protein 451)

Down-regulated or lower (72):
- ATAD3A (ATPase family AAA domain containing 3A)
- NIPSNAP1 (nipsnap homolog 1)
- PPFIBP2 (PPFIB scaffold protein 2)
- KNG1 (kininogen 1)
- ANKRD2 (ankyrin repeat domain 2)
- RFX5 (regulatory factor X5)
- AURKA (aurora kinase A)
- ZSWIM1 (zinc finger SWIM-type containing 1)
- MAPK13 (mitogen-activated protein kinase 13)
- CEP76 (centrosomal protein 76)
- TBC1D1 (TBC1 domain family member 1)
- HFE (homeostatic iron regulator)
- HLTF (helicase like transcription factor)
- ZSCAN2 (zinc finger and SCAN domain containing 2)
- HMOX1 (heme oxygenase 1)
- VPS72 (vacuolar protein sorting 72 homolog)
- ZNF287 (zinc finger protein 287)
- IRF5 (interferon regulatory factor 5)
- DMAC2L (distal membrane arm assembly component 2 like)
- SH3BP5 (SH3 domain binding protein 5)
- AP1M2 (adaptor related protein complex 1 subunit mu 2)
- PPIA (peptidylprolyl isomerase A)
- ZXDB (zinc finger X-linked duplicated B)
- PAK4 (p21 (RAC1) activated kinase 4)
- DSP (desmoplakin)
- TMCO1 (transmembrane and coiled-coil domains 1)
- GFI1B (growth factor independent 1B transcriptional repressor)
- CDK5RAP3 (CDK5 regulatory subunit associated protein 3)
- RC3H2 (ring finger and CCCH-type domains 2)
- ADCY9 (adenylate cyclase 9)
- HLF (HLF transcription factor, PAR bZIP family member)
- MNAT1 (MNAT1 component of CDK activating kinase)
- GABRR2 (gamma-aminobutyric acid type A receptor subunit rho2)
- L1TD1 (LINE1 type transposase domain containing 1)
- INF2 (inverted formin 2)
- ARAP2 (ArfGAP with RhoGAP domain, ankyrin repeat and PH domain 2)
- CDKN1C (cyclin dependent kinase inhibitor 1C)
- NTRK2 (neurotrophic receptor tyrosine kinase 2)
- L1CAM (L1 cell adhesion molecule)
- PTPN6 (protein tyrosine phosphatase non-receptor type 6)
- SUV39H1 (SUV39H1 histone lysine methyltransferase)
- ANXA2P1 (annexin A2 pseudogene 1)
- ATP8B2 (ATPase phospholipid transporting 8B2)
- ZWILCH (zwilch kinetochore protein)
- KDELR2 (KDEL endoplasmic reticulum protein retention receptor 2)
- PCLAF (PCNA clamp associated factor)
- NRIP1 (nuclear receptor interacting protein 1)
- BABAM2 (BRISC and BRCA1 A complex member 2)
- CD84 (CD84 molecule)
- JMJD6 (jumonji domain containing 6, arginine demethylase and lysine hydroxylase)
- ECEL1 (endothelin converting enzyme like 1)
- GABRP (gamma-aminobutyric acid type A receptor subunit pi)
- NUDT21 (nudix hydrolase 21)
- ELK4 (ETS transcription factor ELK4)
- AKAP13 (A-kinase anchoring protein 13)
- ZSCAN5A (zinc finger and SCAN domain containing 5A)
- B9D2 (B9 domain containing 2)
- CEP57 (centrosomal protein 57)
- ASGR1 (asialoglycoprotein receptor 1)
- GRIN1 (glutamate ionotropic receptor NMDA type subunit 1)
- CDK10 (cyclin dependent kinase 10)
- FOXG1 (forkhead box G1)
- MMP2 (matrix metallopeptidase 2)
- METRN (meteorin, glial cell differentiation regulator)
- GNPDA1 (glucosamine-6-phosphate deaminase 1)
- GPR135 (G protein-coupled receptor 135)
- ATP2A3 (ATPase sarcoplasmic/endoplasmic reticulum Ca2+ transporting 3)
- LYRM1 (LYR motif containing 1)
- CHL1 (cell adhesion molecule L1 like)
- ZXDC (ZXD family zinc finger C)
- ANXA2P2 (annexin A2 pseudogene 2)
- GGCX (gamma-glutamyl carboxylase)
